Organism: Homo sapiens
Source: Harmonizome dataset NIBR DRUG-seq U2OS MoA Box Gene Expression Profiles
Set type: drug perturbation
Association: gene-drug perturbation associations by differential expression of gene following drug perturbation
Measurement: gene expression by RNA-seq

Increased expression (6):
CCNI, TXN2, PMEPA1, MYDGF, PRR11, VPS72

Decreased expression (9):
MYL6, SF3B6, NFKBIA, LRRC37B, RPL11, ZNF740, MAGED1, RXYLT1, TCP1

Gene set: AB-90-YR46_10uM
Dose=10uM, Prazosin, ADRA1B antagonist;Apoptosis Inducers;CDK1 Inhibitors targeting ADRA1B, CDK1 (Novartis, 4893)
Link: https://pubchem.ncbi.nlm.nih.gov/compound/4893
